Organism: Homo sapiens
Source: Harmonizome dataset LINCS L1000 CMAP Chemical Perturbation Consensus Signatures
Set type: small molecule perturbation
Association: gene-small molecule associations by differential expression of gene following small molecule perturbation
Measurement: gene expression by L1000 assay

Increased expression (3):
- EPB41L2 (erythrocyte membrane protein band 4.1 like 2)
- BTBD3 (BTB domain containing 3)
- COL4A5 (collagen type IV alpha 5 chain)

Decreased expression (4):
RBM34, NR3C1, RNF128, GAPDH

Set: imidazolidinyl-urea
